BRD-K74797618_-666_A375_6.0_h_10.0_um
Homo sapiens, Harmonizome dataset LINCS L1000 CMAP Signatures of Differentially Expressed Genes for Small Molecules

Set type: small molecule perturbation
Association: gene-small molecule associations by differential expression of gene following small molecule perturbation
Measurement: gene expression by L1000 assay

Increased expression (44):
- CSRP1 (cysteine and glycine rich protein 1)
- SERPING1 (serpin family G member 1)
- H2BC9 (H2B clustered histone 9)
- RHOB (ras homolog family member B)
- TMSB15A (thymosin beta 15A)
- H2BC8 (H2B clustered histone 8)
- PERP (p53 apoptosis effector related to PMP22)
- RGS16 (regulator of G protein signaling 16)
- INHBA (inhibin subunit beta A)
- DUSP5 (dual specificity phosphatase 5)
- COL10A1 (collagen type X alpha 1 chain)
- H1-2 (H1.2 linker histone, cluster member)
- KLF4 (KLF transcription factor 4)
- KRT23 (keratin 23)
- FOSB (FosB proto-oncogene, AP-1 transcription factor subunit)
- H2BC12L (H2B clustered histone 12 like)
- NR4A1 (nuclear receptor subfamily 4 group A member 1)
- NR4A2 (nuclear receptor subfamily 4 group A member 2)
- AEBP1 (AE binding protein 1)
- CCN2 (cellular communication network factor 2)
- H3-3B (H3.3 histone B)
- VTCN1 (V-set domain containing T cell activation inhibitor 1)
- PPP1R15A (protein phosphatase 1 regulatory subunit 15A)
- DUSP1 (dual specificity phosphatase 1)
- EGR1 (early growth response 1)
- IRF1 (interferon regulatory factor 1)
- JUNB (JunB proto-oncogene, AP-1 transcription factor subunit)
- H2AC8 (H2A clustered histone 8)
- SLC5A6 (solute carrier family 5 member 6)
- H2BC6 (H2B clustered histone 6)
- H2BC10 (H2B clustered histone 10)
- CCN1 (cellular communication network factor 1)
- ID2 (inhibitor of DNA binding 2)
- BGN (biglycan)
- 1060P11.3
- GADD45B (growth arrest and DNA damage inducible beta)
- H2BC12 (H2B clustered histone 12)
- ID4 (inhibitor of DNA binding 4)
- H2BC7 (H2B clustered histone 7)
- FOLR1 (folate receptor alpha)
- H2BC5 (H2B clustered histone 5)
- HES1 (hes family bHLH transcription factor 1)
- STC1 (stanniocalcin 1)
- PDGFRA (platelet derived growth factor receptor alpha)

Decreased expression (36):
ARPP19, ATP13A3, ATP1B1, B3GNT1, BEX1, CHSY1, CLCN3, CTSH, CXCL1, CXCL14, DCLK1, FGF13, FLRT2, FOXA1, GDE1, HOXA10, IGHM, KAT6A, KLHL9, LBR, LGALS1, LYSET, MAPK6, NRIP1, PANK3,
PCLAF, PSPH, PTX3, RAB11FIP2, SLC19A2, SLC7A11, SMPDL3A, TFPI, TYMS, ZBTB18, ZNF106
